# LARS1

Organism: Homo sapiens
Source: Harmonizome dataset CM4AI KOLF21J CRISPRi Gene Perturbation Atlas
Set type: gene perturbation
Association: gene-gene perturbation associations by differential expression of gene A following perturbation of gene B
Measurement: gene expression by RNA-seq

leucyl-tRNA synthetase 1 (NCBI Entrez Gene Database, 51520)

Increased expression (265):
OR2A5, ADAMTS9, SCGN, TOR4A, SLC46A1, SLC46A3, HEATR9, PGAM4, PON3, EPPIN, HES3, TOMM20L, UPB1, PROKR2, NYAP2, UPK3A, NCAN, PLCXD3, FPR1, SLC22A14, SYCP1, WEE2, COL19A1, NDRG1, GJA5,
GJA4, SIX1, RNF17, CASP4, TCHH, TM4SF20, OXCT2, PPBP, DLX4, F2, SYCE3, SOWAHB, OC90, S100A2, LRRC63, C1R, NT5E, CHD5, RGPD1, UBA7, BHLHE40, IQCJ, DUSP15, SHC2, FFAR4,
MUC5B, LBP, ASPG, C19orf67, UBE2U, HAS1, ABCG5, ABCG4, SLC39A12, HDC, SPMAP2L, NFIX, FDXACB1, TRPC7, DNAAF1, KRT81, PDF, ENKUR, OR51M1, MAGIX, ATP4A, PRDM6, PCDHGC3, STYXL2, CCN3,
CFAP410, CFAP144, PRRT1B, H2BC8, SMIM45, PVALEF, H3C3, MUCL3, STPG3, GSTT4, PIERCE2, LORICRIN, SMIM41, CFAP52, NPIPB7, FGFBP1, C1orf162, S1PR1, FAM178B, SLC22A25, ANXA10, PYDC1, ZBTB16, TMIE, PRB2,
MTNR1B, PCDHA5, ACOT1, HAPLN1, REC114, SCN7A, OOSP1, BLNK, MTMR11, GTSF1, C7orf57, CELA2A, CLDN23, S100B, NPFF, MYOT, C1QTNF1, SEMA3G, ACTL8, MYO1G, DES, FAM222A, SLC7A9, ADAM7, SLC6A12,
SH2D4B, APOC2, MAMLD1, ALDH3B2, EMP1, ENTPD3, DRD2, C2CD4D, SYNPO, DPRX, KLRG2, OR9Q1, APOH, NACA2, CCL27, TCEA3, ERICH3, NLRC3, CERS3, HSD17B13, TNR, KLHL6, PIH1D2, SPANXC, PLEKHN1,
TEKT2, NANOGP8, INSL6, RIN1, SERPINB5, SERPINB8, OPALIN, C10orf105, FKBP1C, CCDC78, TTC24, ADRA2A, VMO1, GOLGA8N, RAD9B, NKX6-1, RIBC1, GTF2A1L, PROK2, EPGN, KLK3, CLEC9A, HTR1B, VWF, CTSO,
ATP10B, CLEC4A, CSDC2, SH2D1B, DCN, CFB, CYP27B1, ALDH1A2, ZC3H11B, TFCP2L1, THEMIS, KIF12, SIAE, TMEM213, ANGPTL6, ANXA1, PADI1, TGM2, GRM6, EBI3, GPT, CHRNB3, FAM181B, GAD2, NWD2,
ARSH, TLDC2, EMCN, SGCZ, KCTD4, WAS, BTBD16, C10orf95, SYTL4, ABCA12, ENDOD1, ROM1, CDH15, USP17L2, PRSS57, BOLL, C5AR1, KLHL14, RFESD, THAP6, PURB, LRP1B, CCDC25, MAP4K2, BORA,
FIGNL1, ASPM, CFAP298, TIFA, H3C6, ZFYVE19, UPF3A, HELZ2, MANSC1, ZNF230, THEM6, OTX1, ABCB5, DPEP3, EML5, C5, SINHCAF, L3MBTL1, EPN3, MMS22L, JAK1, HDAC9, NEDD4, TRMT61B, CCDC136,
WRAP73, B3GALT1, ZBTB17, BEX1, FBXL17, GABPA, CLSPN, TMEM167A, TAX1BP1, FHOD3, EHD4, CCND1, LBH, ARHGEF1, CCDC14

Decreased expression (90):
ZNF723 B3GALT4 CACNB3 LONRF2 GALNT9 ANPEP TMPRSS15 SLITRK3 TMIGD2 TSPAN10 SUSD2 PNMA6A PZP CFAP210 CARMIL3 CUL9 FOXL2 C19orf73 SLC6A3 BNIPL JRKL RGS7BP PKLR TRABD2A PAQR9
SCN1B PCSK1 TEX14 UPK2 UNC5A SV2C BCORL1 DPYS SNX9 CCN2 KNTC1 INPP5E SETD7 SAMD10 DOK3 TDP2 MRPS18B LMTK1 TAB3 SLC39A10 PILRA DNAJC30 ARHGEF3 GALNT4 PIGA
CFAP251 KXD1 GRHL1 SAMTOR SPARC CNTNAP3B ANAPC5 TSNAXIP1 MTNR1A ZBTB7C RAB3A KCTD13 GORAB LAMB1 CDK9 SLIRP TRIM36 VIPR2 PNISR PLEKHG6 MOB3A RPS16 MGAT3 TMED4 APOM
LITAF FAM53C CD24 CEBPB CTSB CEBPZOS CCBE1 NMNAT3 MYOZ3 MRPL32 SPDYA BCL2L12 GFOD1 OAT RNF168
